# Essential genes in a BC187 Saccharomyces cerevisiae strain in BC187

Organism: Saccharomyces cerevisiae
Source: BioGRID ORCS
Library: S. cerevisiae CRISPRn library (Liu, 2022) (CRISPRn, knockout, Cas9)
Format: Pool, negative selection
Genes scored: 5630
Analysis: MaGeCK
Hit criterion: Score.1 (MaGeCK Score) < 0.1 AND Score.3 (FDR) < 0.05
Study: Wang Y (2022), PMID 35482054

sgRNAs were designed using the Saccharomyces_cerevisiae_S288c reference genome but experiments were performed in strains of interest in order to compare essentiality across strains.|Experiment performed in BC187 strain

Hits (1378):
EXG1, SYN8, GON7, SDH4, DIB1, SMX3, DDR2, EGO2, ATE1, SAM35, YPT1, ESS1, RSM19, FSF1, NOP1, YER152C, PRY1, GCD2, NOP6, PRY2, UTP7, HXT8, NBL1, SHP1, PCM1,
SEC24, MMT2, YAT1, SCO1, YER039C-A, RFC3, RTS1, PWP2, YDL022C-A, OPI3, MED7, MIR1, MRPS12, SDP1, SAH1, SNF5, LST8, CDC3, TNA1, CUP2, HAP3, ADH6, CYT1, ARO2, RTG1,
GDH3, GAS3, ADY2, BXI1, YBL055C, MEO1, TOM71, BSC1, EHD3, HAP1, ADK1, LYS1, ERB1, YML6, SQT1, RPL19A, ARG4, PUB1, AIM3, VPH1, PAC10, FPK1, IES3, YGR079W, YER010C,
SDH5, CPP2, GIM3, ADO1, NAG1, PMI40, AIM41, RPR2, STL1, COX19, PDS1, ARE1, RPE1, MRPL28, FKS1, KGD4, OPT1, PEF1, SIC1, SYO1, SEC62, YSC84, ICE2, GLY1, CDC16,
HEK2, PRP43, SEC23, VRP1, ARC1, HSP30, THI3, TIF4631, RPB11, MDH2, SLA2, LOA1, NOG1, PTC4, ATP15, GAR1, TSC10, PET494, PET122, GAP1, OPY1, ILV1, GDH1, CWC21, DCV1,
ANB1, FMP46, NUD1, IES6, YFR012W-A, XBP1, PMT1, RPL42A, ELP3, TVP38, DAL7, MLF3, VTS1, ARC15, SND2, WRS1, LLP1, BET1, GAL7, RPS3, RPP1A, RPB8, MRS6, UBC6, MIN9,
SIR2, PCP1, ERG20, ATM1, YBL044W, IMG1, SRL3, MGE1, STM1, POL30, BCS1, LSC2, CCR4, NUP42, NCS6, LYS4, BUD20, STT3, FIP1, CUB1, YBR219C, YAK1, NIF3, PST2, ACL1,
CEM1, ATG44, ATP17, SUP35, NUP57, GND1, PFY1, HOM3, YBL081W, RFT1, RPL8A, OST4, APT2, TPS1, MIC10, MRPL20, PET117, TUB3, RBG2, MGM101, CDC26, ILT1, HOS3, GPI19, GAS2,
MRPL23, RPL43B, YFL012W, BUD7, TPM1, STI1, CCT4, FUM1, MOB1, APC1, RPL9B, GRS1, TRM11, MED8, YKR075C, DED1, TFS1, MMP1, SES1, ALG6, HUA1, PAN1, RPN10, KRE2, MRPL37,
MDJ1, UBX2, MRPL15, SEC13, GET2, STP22, KRE9, BAP3, OPY2, TAF9, RHO3, TPD3, ISU2, NSR1, ARP7, YKR041W, YDL144C, FSH3, PRE8, DFR1, ADE3, YSF3, ENO1, FMP42, SAW1,
MRPL4, ENT4, CDC34, CIT3, CDC24, COX4, CPR5, SLM3, MRM1, REC114, SAR1, ISA1, CKB2, OM14, SHU1, KTR3, GMC2, CDC33, CYS3, OSM1, MSN1, UBP6, FHL1, UBP5, ERV15,
OST2, GUA1, RPS28B, RSM26, CAB4, GUT2, EDE1, MET6, SWC5, ORA1, YCL048W-A, SAM37, USE1, BNA4, UTR5, MRX15, THI4, SOL1, NRM1, AQY2, NAB2, BBC1, TUP1, ORT1, SSL1,
CTF8, SEC1, ERV46, SDS24, SPC19, NUP49, PET8, TCP1, HNT1, WWM1, PRM5, AIM20, GTR1, FMP32, LCD1, HRT1, YIL060W, NMA2, MRN1, YNR071C, TAF14, MMT1, GRE3, SYP1, EEB1,
YGL108C, SEC61, RPL2B, LAT1, HES1, EFM4, ERF2, AUR1, SOK2, ICP55, DOC1, ERG2, FMP16, FYV7, YDR524C-B, ACS1, RIB1, ATP2, MIP1, CSA1, PMA2, TGL4, CDC25, ANP1, FMP40,
ARH1, PUF3, SPT15, PDI1, SRV2, SML1, CIR2, PRE1, MSY1, RPS22A, BNA6, MRS2, SGM1, PUP2, MRP1, HHO1, PRO3, YLL056C, HPA3, RSM7, HCA4, RPL3, HEL1, SEC11, GAS4,
VMA4, MDM32, CSR2, MPS1, RPS12, SPS100, RIM9, INN1, RAM2, QRI5, GAS5, EBP2, MRPL13, MTR2, RDS2, URA1, DPM1, TRM112, HSL7, RPS21A, YEH2, NKP2, BIR1, EMA19, RPS25A,
SIP2, LDS2, SGD1, NOP16, BNA5, RSO55, MMM1, NUP85, ERP3, MRPL51, CTI6, QNS1, YKR045C, RRP7, YDL012C, RPS19A, VTI1, RAD54, RAD10, SGA1, IMP4, SCC4, GID8, RPL22A, ARA2,
EOS1, NOC4, NPA3, ASN1, WHI5, CNN1, CLN3, VVS1, URA7, PEX4, SHM1, CST26, MET12, YFR035C, RIB5, CBK1, KRE1, ERV25, DSN1, PIF1, PUP3, NAM8, THI21, SOM1, SEC65,
SPC105, YMR317W, HIS1, HIF1, RFX1, COQ10, VPS30, DEP1, ERG3, VPS29, ARC40, VAM7, CCP1, ISC10, TGS1, YHR020W, AUA1, DBP8, LDB7, MAM1, RPS14A, STP4, CDC48, MRPL10, GRH1,
TIP41, TOS1, RCF1, MIM2, PAB1, FLO9, NNT1, HSP12, BUD23, ANS1, YEF3, CYC3, SED5, ASF2, HOR7, ERV2, CPP1, SWD2, SPC72, LSB3, BCY1, MET30, TIM9, RPP2A, BOL3,
PRE7, YHR033W, RGD1, LEU1, NEW1, RPS21B, ENT1, PIB2, HNM1, CPD1, QCR6, PRC1, SOF1, PPZ2, KRS1, RIB3, PEP4, EMC6, SOL3, YIR018C-A, RPC37, MED11, YOX1, RPL21B, NPC2,
NYV1, ACL4, EMP47, ADY3, ARO1, FUS3, RAD52, ERO1, TRM2, SNT1, RPS16B, RPP0, HTZ1, PRE2, MSS11, SME1, YGR266W, RNA1, PET123, SGE1, GBP2, SND1, PNC1, IGD1, PFK1,
TMA23, DAL3, SYC1, HOP1, ADE6, YFR018C, YMR272W-B, PMT6, CST6, HSP26, SNF1, RPL39, BIK1, SPP1, DSC3, NPL4, DHR2, SRF1, SER33, GAL11, GOR1, SNQ2, RRP46, HER2, TIM22,
SGF29, MOB2, MSA2, VPS70, RRT14, CIS3, OSW7, NOP15, GPA1, RPL32, TPS2, LAP2, KAE1, SYM1, RIM1, GAL80, POL12, SPC29, RPN11, CNM67, GLE2, STR2, RPL26B, VAC17, HSP10,
ARC35, ATS1, ADD66, SAC6, ATG23, DAD3, NUP1, MOT3, MRPL49, FMP25, PCT1, YNL018C, SLD7, DBP7, NUP170, LYS5, RRT5, VHS2, UMP1, RRP9, FRT1, GEP5, TBS1, ROQ1, AVT2,
GPD1, MMF1, TAF6, GPI1, POP3, BNA2, LOG1, DYN2, LUC7, SPA2, RTC6, RPL23B, ORC2, GCR1, STE50, BFA1, PMR1, HAC1, NUP159, ERC1, BAT2, PEP3, GIS4, ERG12, DCS1,
RGP1, LYS2, SAS10, AIM7, NAT3, PCA1, GPI11, YAP7, RFM1, RAD53, RAP1, GSH1, TDA4, RPO26, INP53, IXR1, YHL008C, TEN1, PEP1, HEM3, MTC5, MIX17, PAR32, MCM21, TAF11,
ECM29, RAT1, COQ6, CBF1, OM45, TMA7, BSD2, VMA8, YPT11, AHA1, TOM5, HIR1, ESL1, NTG1, PIC2, BRR6, SPT5, CCT5, ITR1, SSL2, TRR2, FIS1, MXR2, RPL34B, AGP3,
YHC1, NFS1, AGP2, SYG1, ALK2, FMP52, GEF1, VMA6, STP1, FLC2, UBP7, YLR415C, DSK2, TAH1, YER121W, SDH8, YLL053C, YOR268C, ACA1, URA8, MTC3, CLC1, SFK1, SKP1, YOL057W,
SRB4, RPL5, VPS51, OLA1, EUG1, POM33, RRN5, UPA2, LDS1, MPC3, RPL15A, SDH3, RAX1, HSP42, TPC1, OTU1, MID1, MRX3, INO4, PAD1, SKG6, MCY1, SHE1, QCR8, TUB1,
CCT2, RET2, SLM2, POL5, MRE11, ATG15, TPK2, EMG1, TCB1, RSC9, RSN1, NSP1, PDA1, COX12, PTC3, EGD2, YAP1, NUP116, VAS1, HIT1, YAE1, ATP19, PRE6, TDH2, RGD2,
ALG13, PHA2, NET1, MRC1, GOS1, FRT2, ATP23, ESA1, SCD5, RAD5, YPL247C, PGK1, FYV5, SNF4, GCV3, BRE5, ATP10, FRM2, ZUO1, BUD13, SCS2, YJL213W, CSG2, APL6, PEP12,
TRM10, SAP155, MEP2, RPL2A, LSG1, EST3, LAS21, RPS11B, CPR3, CCT6, MCO6, RPL31A, HMO1, REX2, PRP22, AMD1, QCR7, SUB2, GLK1, HER1, GCD14, CFT1, MET13, YOL036W, ORM2,
ECM16, SEC63, ADE12, DAN1, VAC7, ARG1, DID4, ELG1, AZF1, YLR162W, COM2, NSI1, ACO2, PHO84, RPS22B, QDR3, IRC25, URA2, GTA1, SHE9, DAD4, PYC2, CDC23, RRT12, OST5,
TSR4, KIN3, NUP120, DUS3, PRP21, ZDS1, DPB2, ERG9, TRE1, UTP18, TOM6, GSY2, SPO7, VMA2, IPP1, TKL1, SAN1, NBP35, MUK1, YGR035C, YGL114W, COT1, RSC8, ECM33, SIM1,
SSB2, RTG2, NCS2, USO1, BUR2, HPM1, PSG1, SNM1, YOR394C-A, BAS1, ARP1, RSP5, WHI3, VPS17, IFH1, MBF1, YHR210C, RPS25B, VHT1, MRPL31, RPG1, TRM8, SRB6, KXD1, SRP21,
ZEO1, MRX4, NCP1, TRS23, NTR2, SDD1, SUV3, PTR2, YGR210C, NBP1, YNL195C, TFC1, TIF5, MRS1, FMP10, FIT3, PRP45, YPL199C, CRS5, RIB2, MLO127, ROM2, DBP6, PGM1, YMR090W,
AIM26, HCH1, CBT1, SUR1, RIP1, MRH1, URA6, IME4, GPM1, TDA3, ESF1, INH1, CLG1, UBX5, SPC25, PSE1, MSK1, PIP2, YAP5, VPS53, TDA1, PRB1, TIM50, YBL029C-A, RPL18B,
CTK1, DCS2, RUD3, ELO2, AIM6, FMN1, TFC3, MRF1, FAP7, AVT5, REC107, SNX3, SPC110, AMS1, PCC1, IBD2, TAE1, YPS7, TIM23, BNS1, ZAP1, SPI1, SLO1, GGA1, RPS30A,
YDL129W, STP3, GEX1, RPL34A, EDC1, VPS71, PMD1, CDC19, TAF8, COQ5, APC11, ATG1, UTH1, THI6, SFA1, GET3, UBC9, TAF1, RPL21A, GLN1, MAE1, SAS4, MVD1, OCT1, CCA1,
LSM3, PRP11, SOH1, SUT1, MSH2, HXT10, NHP2, MSC1, GAT3, YCK1, DAL1, YIH1, CWP1, TFB4, PXR1, ATP14, MTL1, VMA5, SPS19, PRO2, YNG2, ALR2, HVG1, HTA2, UBP14,
COA3, RPS19B, TIM13, POP8, SCP160, RPS27B, KRE6, NDJ1, SHC1, UBP3, FAR1, CPA2, KIN2, SRP40, TMA20, LAS1, PLB3, TMA46, RUP1, TWF1, NIP1, SBP1, KTR6, RFA2, PGI1,
HTS1, GEA2, YMC2, YIP1, YJL043W, VTC2, STE12, PSD2, SIS2, RNR4, SPT7, PGC1, ERG27, STB1, PCL6, GUT1, RPS29A, CHO1, SEC22, SNA2, CRP1, CRM1, VMA11, VMA9, LEU3,
ENA5, PSP2, MLC1, MIC60, YDL177C, GCD1, YLR363W-A, GPI10, CDC13, RPA34, UBP16, RFS1, RIE1, LAA2, YNG1, TYS1, PFS2, GPT2, GSP1, PDC5, BUD4, ILV3, ATG31, TED1, COX9,
CDC73, RRP12, YDL218W, MRP13, RTS3, MRX20, SUE1, GND2, PAU7, ATP4, YNR064C, SPO11, SCS7, HOT1, FSH2, ESBP6, FRS2, PBN1, HOB2, MTM1, AFB1, PNS1, AGP1, DIG1, RNQ1,
MPS3, RPL6B, SMD1, LDB16, RPA190, SNU66, SIP5, GDA1, SFP1, HED1, HYM1, GAS1, AST2, MTG2, ADE1, HAP5, RSB1, SNA3, ERG7, SWF1, BIM1, RED1, YPT10, UBC4, MDM1,
NOP13, YEL1, MRX6, CFD1, SNF3, CWH41, SSZ1, MET8, KHA1, RPN3, ARC19, AME1, CRN1, ATG13, PTP2, PBI2, SER1, SWI4, MNN5, SRT1, PSF3, TOP3, FPR1, COA1, NRD1,
NUT2, GCR2, DDP1, KIP1, BRX1, FOL3, YRM1, GRC3, SRO9, LDO45, UBA4, HIS5, PTR3, PHO87, SMP1, RPL19B, DSS4, HMX1, PBY1, VPR1, MGL2, NOC2, YAR1, YLR278C, SPT20,
SUT2, COQ1, CWC25, DLD1, MGR2, BUD14, YOR238W, RMP1, STB5, TDA9, GCY1, BAP2, HUB1, TRE2, PET9, RPS1A, PAN3, YAH1, SSN3, CYC1, NMD3, CRC1, SPB1, MME1, TPO3,
POP1, SLG1, GCS1, GCD11, SCS3, MSB2, ATG20, YRB30, NAP1, MDM12, BCK1, OAF1, RDL2, RRP45, MRPL8, PSY3, PKP1, CDC9, KAP95, DAM1, YDR239C, MPH1, DSL1, BUL1, YPF1,
ISC1, NPR2, YGR026W, THR1, RPS23A, HRD3, SWH1, NHA1, DIM1, EFB1, SEC20, YIF1, MID2, PMS1, PLB1, TAF13, SMF1, GTR2, MRPL36, TRM13, GRX3, TIM17, GPI8, ACS2, COR1,
KIC1, OPI10, YNK1, FLO11, MHP1, DEF1, SGF11, YND1, SKN7, TUB2, AYR1, RTS2, YML083C, OYE3, MTR4, NAB3, TIF3, PGU1, CYB2, SHR5, MSH6, RRG7, URA4, RTC1, UGA1,
RMD9, MRX14, SCW10, MEI5, ORC4, HST2, UBX4, ZRG8, WSC4, NAR1, OGG1, SPO20, YNR021W, RPS28A, SBE22, FPS1, MSN5, ODC1, PDB1, GPI13, YLR179C, MRPL33, CBP3, YJR056C, LSM7,
RPS7A, MET28, UBP10, DOP1, RAV1, KGD2, IST2, MSL5, DSE3, YGR237C, BOL2, FUB1, YPT35, RPC19, TRP5, ABP1, RRP17, COX23, ADH5, TML25, ZWF1, OXA1, NIT1, CAR1, CCH1,
BIO2, MIC12, PIS1, ATG39, ERG13, SMF2, MRP49, LEU2, RPL33B, RAD51, YLR326W, SGF73, PRT1, PUF6, PTA1, FYV12, YML054C-A, GEP4, PCL8, UTP5, ERG10, DUS4, NOP58, LSB6, GYP6,
COG8, SEC18, TEA1

Cells: BC187 (Saccharomyces cerevisiae)
Setup: Timecourse, 5 Days
Phenotype: cell proliferation
